# LJP006 MDAMB231 24H-geldanamycin-1.11

Organism: Homo sapiens
Source: Enrichr library LINCS L1000 Chem Pert
Set type: genes differentially expressed after treatment with a drug or compound
Resource: https://clue.io/

Up-regulated or higher (91):
- ACSL3 (acyl-CoA synthetase long chain family member 3)
- ADA (adenosine deaminase)
- AFF1 (ALF transcription elongation factor 1)
- ASCL1 (achaete-scute family bHLH transcription factor 1)
- ASS1 (argininosuccinate synthase 1)
- AURKA (aurora kinase A)
- AUTS2 (activator of transcription and developmental regulator AUTS2)
- B3GNT1
- BEX1 (brain expressed X-linked 1)
- BRD8 (bromodomain containing 8)
- CCL20 (C-C motif chemokine ligand 20)
- CCNG2 (cyclin G2)
- CDH1 (cadherin 1)
- CDH3 (cadherin 3)
- CFB (complement factor B)
- CLU (clusterin)
- COL1A1 (collagen type I alpha 1 chain)
- COL3A1 (collagen type III alpha 1 chain)
- CRABP2 (cellular retinoic acid binding protein 2)
- CRYAB (crystallin alpha B)
- CRYZ (crystallin zeta)
- CXCL5 (C-X-C motif chemokine ligand 5)
- CYP51A1 (cytochrome P450 family 51 subfamily A member 1)
- DDIT4 (DNA damage inducible transcript 4)
- DEFB1 (defensin beta 1)
- DHCR24 (24-dehydrocholesterol reductase)
- DHCR7 (7-dehydrocholesterol reductase)
- DLK1 (delta like non-canonical Notch ligand 1)
- DNAJB1 (DnaJ heat shock protein family (Hsp40) member B1)
- EFHD1 (EF-hand domain family member D1)
- EGFL6 (EGF like domain multiple 6)
- ENPP2 (ectonucleotide pyrophosphatase/phosphodiesterase 2)
- EPAS1 (endothelial PAS domain protein 1)
- ERG28 (ergosterol biosynthesis 28 homolog)
- FADS1 (fatty acid desaturase 1)
- FDFT1 (farnesyl-diphosphate farnesyltransferase 1)
- FKBP14 (FKBP prolyl isomerase 14)
- FTH1 (ferritin heavy chain 1)
- FXR1 (FMR1 autosomal homolog 1)
- GAS1 (growth arrest specific 1)
- GJA1 (gap junction protein alpha 1)
- GLUL (glutamate-ammonia ligase)
- GPRC5B (G protein-coupled receptor class C group 5 member B)
- HMGCR (3-hydroxy-3-methylglutaryl-CoA reductase)
- HMGCS1 (3-hydroxy-3-methylglutaryl-CoA synthase 1)
- HOXC6 (homeobox C6)
- HSPA1A (heat shock protein family A (Hsp70) member 1A)
- HSPB1 (heat shock protein family B (small) member 1)
- HSPH1 (heat shock protein family H (Hsp110) member 1)
- IDI1 (isopentenyl-diphosphate delta isomerase 1)
- IGFBP3 (insulin like growth factor binding protein 3)
- INSR (insulin receptor)
- JMJD6 (jumonji domain containing 6, arginine demethylase and lysine hydroxylase)
- KDELR3 (KDEL endoplasmic reticulum protein retention receptor 3)
- KIF14 (kinesin family member 14)
- KIF20A (kinesin family member 20A)
- KIF2C (kinesin family member 2C)
- KPNA2 (karyopherin subunit alpha 2)
- KRT4 (keratin 4)
- MAGED1 (MAGE family member D1)
- MAGED2 (MAGE family member D2)
- MSMO1 (methylsterol monooxygenase 1)
- MYH10 (myosin heavy chain 10)
- MYL9 (myosin light chain 9)
- NEBL (nebulette)
- NISCH (nischarin)
- NOTCH3 (notch receptor 3)
- NUCB2 (nucleobindin 2)
- OBSL1 (obscurin like cytoskeletal adaptor 1)
- P4HA2 (prolyl 4-hydroxylase subunit alpha 2)
- PEG3 (paternally expressed 3)
- PIK3C2B (phosphatidylinositol-4-phosphate 3-kinase catalytic subunit type 2 beta)
- PRUNE2 (prune homolog 2 with BCH domain)
- QPRT (quinolinate phosphoribosyltransferase)
- RAB11FIP1 (RAB11 family interacting protein 1)
- SC5D (sterol-C5-desaturase)
- SELENOP (selenoprotein P)
- SERPINH1 (serpin family H member 1)
- SLC39A6 (solute carrier family 39 member 6)
- SLC6A14 (solute carrier family 6 member 14)
- SLPI (secretory leukocyte peptidase inhibitor)
- SQLE (squalene epoxidase)
- SREBF2 (sterol regulatory element binding transcription factor 2)
- STC2 (stanniocalcin 2)
- TCF4 (transcription factor 4)
- TMEM97 (transmembrane protein 97)
- TNS1 (tensin 1)
- TSPAN13 (tetraspanin 13)
- UGCG (UDP-glucose ceramide glucosyltransferase)
- YIPF5 (Yip1 domain family member 5)
- ZNF331 (zinc finger protein 331)

Down-regulated or lower (123):
- CD58 (CD58 molecule)
- RNF128 (ring finger protein 128)
- MALL (mal, T cell differentiation protein like)
- PCNA (proliferating cell nuclear antigen)
- CCN2 (cellular communication network factor 2)
- SLC20A1 (solute carrier family 20 member 1)
- MCM7 (minichromosome maintenance complex component 7)
- S100B (S100 calcium binding protein B)
- MCM5 (minichromosome maintenance complex component 5)
- MCM3 (minichromosome maintenance complex component 3)
- MTSS1 (MTSS I-BAR domain containing 1)
- PLAT (plasminogen activator, tissue type)
- FJX1 (four-jointed box kinase 1)
- ADRB2 (adrenoceptor beta 2)
- SPON1 (spondin 1)
- EGR3 (early growth response 3)
- EPHA2 (EPH receptor A2)
- GPM6A (glycoprotein M6A)
- TIPIN (TIMELESS interacting protein)
- MCM6 (minichromosome maintenance complex component 6)
- MMP1 (matrix metallopeptidase 1)
- PHLDA1 (pleckstrin homology like domain family A member 1)
- DHFR (dihydrofolate reductase)
- FOSL1 (FOS like 1, AP-1 transcription factor subunit)
- ASPH (aspartate beta-hydroxylase)
- DUSP4 (dual specificity phosphatase 4)
- TGFBI (transforming growth factor beta induced)
- DTL (denticleless E3 ubiquitin protein ligase adapter)
- PLEK2 (pleckstrin 2)
- IL17RB (interleukin 17 receptor B)
- MCM2 (minichromosome maintenance complex component 2)
- HMGA1 (high mobility group AT-hook 1)
- SORBS1 (sorbin and SH3 domain containing 1)
- ATF3 (activating transcription factor 3)
- SMYD2 (SET and MYND domain containing 2)
- SOX9 (SRY-box transcription factor 9)
- DUSP6 (dual specificity phosphatase 6)
- HDAC9 (histone deacetylase 9)
- BIRC2 (baculoviral IAP repeat containing 2)
- MCM4 (minichromosome maintenance complex component 4)
- HBEGF (heparin binding EGF like growth factor)
- RASA1 (RAS p21 protein activator 1)
- POLE2 (DNA polymerase epsilon 2, accessory subunit)
- NIBAN1 (niban apoptosis regulator 1)
- MTHFD1 (methylenetetrahydrofolate dehydrogenase, cyclohydrolase and formyltetrahydrofolate synthetase 1)
- SYBU (syntabulin)
- CDK5R1 (cyclin dependent kinase 5 regulatory subunit 1)
- SERPINB1 (serpin family B member 1)
- PTHLH (parathyroid hormone like hormone)
- FXYD3 (FXYD domain containing ion transport regulator 3)
- OSBPL10 (oxysterol binding protein like 10)
- COTL1 (coactosin like F-actin binding protein 1)
- CAPN2 (calpain 2)
- LIF (LIF interleukin 6 family cytokine)
- IER3 (immediate early response 3)
- GREM1 (gremlin 1, DAN family BMP antagonist)
- ELOVL6 (ELOVL fatty acid elongase 6)
- TMEM158 (transmembrane protein 158)
- ETV5 (ETS variant transcription factor 5)
- JUN (Jun proto-oncogene, AP-1 transcription factor subunit)
- MGLL (monoglyceride lipase)
- LRP4 (LDL receptor related protein 4)
- ACSL5 (acyl-CoA synthetase long chain family member 5)
- ITGA6 (integrin subunit alpha 6)
- PTPRZ1 (protein tyrosine phosphatase receptor type Z1)
- AMIGO2 (adhesion molecule with Ig like domain 2)
- PHLDA2 (pleckstrin homology like domain family A member 2)
- AXL (AXL receptor tyrosine kinase)
- ENO1 (enolase 1)
- MICAL2 (microtubule associated monooxygenase, calponin and LIM domain containing 2)
- NQO1 (NAD(P)H quinone dehydrogenase 1)
- DUSP5 (dual specificity phosphatase 5)
- MCL1 (MCL1 apoptosis regulator, BCL2 family member)
- WWTR1 (WW domain containing transcription regulator 1)
- MYBL2 (MYB proto-oncogene like 2)
- SLC16A3 (solute carrier family 16 member 3)
- CENPU (centromere protein U)
- CCN1 (cellular communication network factor 1)
- TGFA (transforming growth factor alpha)
- TRIB2 (tribbles pseudokinase 2)
- LAMB3 (laminin subunit beta 3)
- F2RL1 (F2R like trypsin receptor 1)
- RPIA (ribose 5-phosphate isomerase A)
- PRIM1 (DNA primase subunit 1)
- FERMT1 (FERM domain containing kindlin 1)
- FUT8 (fucosyltransferase 8)
- AKR1C3 (aldo-keto reductase family 1 member C3)
- DOCK4 (dedicator of cytokinesis 4)
- ARL4C (ARF like GTPase 4C)
- ZFP36L1 (ZFP36 like 1 zinc finger CCCH-type)
- TIPARP (TCDD inducible poly(ADP-ribose) polymerase)
- GEM (GTP binding protein overexpressed in skeletal muscle)
- AREG (amphiregulin)
- GINS2 (GINS complex subunit 2)
- FABP5 (fatty acid binding protein 5)
- EPHB2 (EPH receptor B2)
- TFF3 (trefoil factor 3)
- SERPINE2 (serpin family E member 2)
- BRCA1 (BRCA1 DNA repair associated)
- CCNE2 (cyclin E2)
- CD44 (CD44 molecule (IN blood group))
- SRPX (sushi repeat containing protein X-linked)
- TNFRSF12A (TNF receptor superfamily member 12A)
- FZD7 (frizzled class receptor 7)
- FXYD5 (FXYD domain containing ion transport regulator 5)
- YAP1 (Yes1 associated transcriptional regulator)
- ANO1 (anoctamin 1)
- CDCP1 (CUB domain containing protein 1)
- DKK3 (dickkopf Wnt signaling pathway inhibitor 3)
- PLAU (plasminogen activator, urokinase)
- MAP1B (microtubule associated protein 1B)
- NT5E (5'-nucleotidase ecto)
- MYBL1 (MYB proto-oncogene like 1)
- IFI16 (interferon gamma inducible protein 16)
- RGS20 (regulator of G protein signaling 20)
- DLX2 (distal-less homeobox 2)
- NELL2 (neural EGFL like 2)
- SERPINE1 (serpin family E member 1)
- CCND1 (cyclin D1)
- AP1S2 (adaptor related protein complex 1 subunit sigma 2)
- SPATS2L (spermatogenesis associated serine rich 2 like)
- ETV1 (ETS variant transcription factor 1)
- PLAUR (plasminogen activator, urokinase receptor)
